Gene set: CPC001 HCC515 6H-arp 101-10.0
Species: Homo sapiens
Database: Enrichr library LINCS L1000 Chem Pert
Set type: genes differentially expressed after treatment with a drug or compound
Resource: https://clue.io/

Up-regulated or higher (109):
ZC3H7B G6PC2 PTK2B ASMTL APC RFX5 ITGA4 PDIA5 JPT2 RAP1GAP ERAL1 MOCS2 IFT122 CCL25 ARHGEF3 RNH1 COL4A1 CDC42EP1 DHRS2 SHTN1 GNG5 SNX27 CAPRIN1 SIRT3 FLJ42627
MPC2 CREB1 PLCE1 EPB41L2 ELK4 APC2 PRPF18 ABCA4 GBE1 PAX4 NOSIP KCNJ12 AASS LONP2 PTN KDM3A RHOV ATP6V0A2 POU3F2 AIF1 ACAT2 NRG1 COLGALT2 BIRC2 INTS9
NCR1 IGHM COCH CEP76 CCDC144A MAP4K5 GRN ATP11B EZH2 TLCD3A GTF2H3 ZNF83 TDP2 HTR3A DSP NKAPD1 GNL3L HDGFL3 PLPP1 PLS1 EIF3M CRYGC STIMATE NPHP4 CPD
FOXG1 JMJD7 ADSL C19orf53 GADD45B ACVR1 HOMER2 KIR2DS5 CD84 COQ8B HLF SEC63 APBB2 DNAJC12 HSPH1 ADCY2 TCP11L1 HGD TANK PDGFRA BRAP AKT1 KLHL21 PPIG LHCGR
EXOSC9 GHR ATP6V0E1 CD300A BID CDKN2D FOXC2 ATXN10 FBXL12

Down-regulated or lower (35):
ABCB6, ADAMTS7, ADRB1, AFF1, AGRN, AP1M2, AURKA, CALM1, CALU, CEP135, CHAT, CLOCK, COL2A1, CPSF7, CYP51A1, DAXX, DENND1A, DNASE1L1, FBXO7, GABBR1, HDHD5, ICAM1, IKBKB, IL16, IL6,
KCNK5, KDELR2, NPR2, NR2E3, PAN2, PIK3C2B, PVALB, PVR, SGF29, SPAG7
